Organism: Homo sapiens
Source: Harmonizome dataset LINCS L1000 CMAP Signatures of Differentially Expressed Genes for Small Molecules
Set type: small molecule perturbation
Association: gene-small molecule associations by differential expression of gene following small molecule perturbation
Measurement: gene expression by L1000 assay

Increased expression (140):
- 1060P11.3
- ACKR3 (atypical chemokine receptor 3)
- AGRN (agrin)
- ALOX5 (arachidonate 5-lipoxygenase)
- AMIGO2 (adhesion molecule with Ig like domain 2)
- AQP3 (aquaporin 3 (Gill blood group))
- ARHGAP32 (Rho GTPase activating protein 32)
- ATP1B1 (ATPase Na+/K+ transporting subunit beta 1)
- ATP6V1D (ATPase H+ transporting V1 subunit D)
- BLCAP (BLCAP apoptosis inducing factor)
- BTG2 (BTG anti-proliferation factor 2)
- CADM1 (cell adhesion molecule 1)
- CAV2 (caveolin 2)
- CCL18 (C-C motif chemokine ligand 18)
- CCL20 (C-C motif chemokine ligand 20)
- CCND2 (cyclin D2)
- CD24 (CD24 molecule)
- CD9 (CD9 molecule)
- CDC42BPA (CDC42 binding protein kinase alpha)
- CDC42EP3 (CDC42 effector protein 3)
- CDKN1A (cyclin dependent kinase inhibitor 1A)
- CEACAM6 (CEA cell adhesion molecule 6)
- CES1 (carboxylesterase 1)
- CFD (complement factor D)
- CLCA2 (chloride channel accessory 2)
- CPA3 (carboxypeptidase A3)
- CPE (carboxypeptidase E)
- CST1 (cystatin SN)
- CTAG2 (cancer/testis antigen 2)
- CTSZ (cathepsin Z)
- CYP4B1 (cytochrome P450 family 4 subfamily B member 1)
- DDIT4 (DNA damage inducible transcript 4)
- DKK3 (dickkopf Wnt signaling pathway inhibitor 3)
- DPP8 (dipeptidyl peptidase 8)
- DSP (desmoplakin)
- DST (dystonin)
- DUSP4 (dual specificity phosphatase 4)
- ENAH (ENAH actin regulator)
- EPAS1 (endothelial PAS domain protein 1)
- ERBB2 (erb-b2 receptor tyrosine kinase 2)
- ETS2 (ETS proto-oncogene 2, transcription factor)
- F13A1 (coagulation factor XIII A chain)
- FBLN1 (fibulin 1)
- FBN2 (fibrillin 2)
- FGFR3 (fibroblast growth factor receptor 3)
- FLRT3 (fibronectin leucine rich transmembrane protein 3)
- FOSL2 (FOS like 2, AP-1 transcription factor subunit)
- FRY (FRY microtubule binding protein)
- FXYD3 (FXYD domain containing ion transport regulator 3)
- GABBR2 (gamma-aminobutyric acid type B receptor subunit 2)
- GAGE3
- GATA2 (GATA binding protein 2)
- GM2A (ganglioside GM2 activator)
- GNAS (GNAS complex locus)
- GPNMB (glycoprotein nmb)
- GPR161 (G protein-coupled receptor 161)
- GPR87 (G protein-coupled receptor 87)
- GRN (granulin precursor)
- H2BC21 (H2B clustered histone 21)
- HCAR3 (hydroxycarboxylic acid receptor 3)
- HLA-C (major histocompatibility complex, class I, C)
- HLA-DQA1 (major histocompatibility complex, class II, DQ alpha 1)
- HMOX1 (heme oxygenase 1)
- HOMER3 (homer scaffold protein 3)
- HPGD (15-hydroxyprostaglandin dehydrogenase)
- ID1 (inhibitor of DNA binding 1)
- INA (internexin neuronal intermediate filament protein alpha)
- INSR (insulin receptor)
- ITGA3 (integrin subunit alpha 3)
- JAG1 (jagged canonical Notch ligand 1)
- KCNK3 (potassium two pore domain channel subfamily K member 3)
- KLF4 (KLF transcription factor 4)
- KLF5 (KLF transcription factor 5)
- KRT15 (keratin 15)
- KRT17 (keratin 17)
- KRT20 (keratin 20)
- KRT5 (keratin 5)
- KRT6A (keratin 6A)
- KRT7 (keratin 7)
- LMO3 (LIM domain only 3)
- LOXL1 (lysyl oxidase like 1)
- LRPAP1 (LDL receptor related protein associated protein 1)
- MAGEA4 (MAGE family member A4)
- MAOA (monoamine oxidase A)
- MIR22HG (MIR22 host gene)
- MME (membrane metalloendopeptidase)
- MMP12 (matrix metallopeptidase 12)
- MPO (myeloperoxidase)
- MS4A3 (membrane spanning 4-domains A3)
- NCF2 (neutrophil cytosolic factor 2)
- NEDD9 (neural precursor cell expressed, developmentally down-regulated 9)
- NEFL (neurofilament light chain)
- OLFM4 (olfactomedin 4)
- OPTN (optineurin)
- PDGFA (platelet derived growth factor subunit A)
- PERP (p53 apoptosis effector related to PMP22)
- PINK1 (PTEN induced kinase 1)
- PLAU (plasminogen activator, urokinase)
- PLPP3 (phospholipid phosphatase 3)
- PLXNA1 (plexin A1)
- PLXNB2 (plexin B2)
- PPL (periplakin)
- RAP1GAP (RAP1 GTPase activating protein)
- RBMS1 (RNA binding motif single stranded interacting protein 1)
- RFX5 (regulatory factor X5)
- S100A8 (S100 calcium binding protein A8)
- S100A9 (S100 calcium binding protein A9)
- S100P (S100 calcium binding protein P)
- SCPEP1 (serine carboxypeptidase 1)
- SDC4 (syndecan 4)
- SERPINA1 (serpin family A member 1)
- SERPINB5 (serpin family B member 5)
- SFRP1 (secreted frizzled related protein 1)
- SHC1 (SHC adaptor protein 1)
- SLC6A8 (solute carrier family 6 member 8)
- SLCO3A1 (solute carrier organic anion transporter family member 3A1)
- SNAI2 (snail family transcriptional repressor 2)
- SNAP25 (synaptosome associated protein 25)
- SOCS2 (suppressor of cytokine signaling 2)
- SPINT1 (serine peptidase inhibitor, Kunitz type 1)
- STC1 (stanniocalcin 1)
- SYNGR1 (synaptogyrin 1)
- TBX3 (T-box transcription factor 3)
- TENT5A (terminal nucleotidyltransferase 5A)
- TFAP2B (transcription factor AP-2 beta)
- TIMP2 (TIMP metallopeptidase inhibitor 2)
- TOP1 (DNA topoisomerase I)
- TP63 (tumor protein p63)
- TPSAB1 (tryptase alpha/beta 1)
- TPSB2 (tryptase beta 2)
- TREM1 (triggering receptor expressed on myeloid cells 1)
- TRIM29 (tripartite motif containing 29)
- VAMP1 (vesicle associated membrane protein 1)
- VCL (vinculin)
- VEGFA (vascular endothelial growth factor A)
- VSNL1 (visinin like 1)
- WFDC1 (WAP four-disulfide core domain 1)
- YPEL5 (yippee like 5)
- ZMAT3 (zinc finger matrin-type 3)
- ZNF91 (zinc finger protein 91)

Decreased expression (157):
ABCE1, AGPAT5, AK1, AMD1, ANP32B, ARMCX6, ARPP19, ASNS, ASPM, AURKA, BDH1, BIRC5, BST2, BUB1, C2CD5, CACYBP, CCNA2, CCNB2, CDC20, CDC42, CDK1, CDK6, CDKN2C, CDKN3, CENPA,
CENPF, CENPN, CEP55, CFH, CHEK2, CKS1B, CKS2, CRYZ, CXCL12, DBF4, DCK, DEFB1, DLGAP5, DNAJC12, DNAJC9, EBP, EFEMP1, EIF5A, ELOVL6, ELP5, EPRS1, ESR1, EZH2, FABP5, FAM216A,
G3BP1, GINS2, GMFB, H2AZ1, HLTF, HMGB2, HMMR, IARS1, ICAM3, IFI44, IFITM2, IMPDH2, ITGAE, KIF14, KIF20A, KIF2C, LAGE3, LAMP5, LEPR, LMNB1, LSM2, LSM6, LYPLA1, MAD2L1, MCTS1,
MELK, MINDY1, MRPS30, MTERF3, MTHFD1, NBN, NCAPG, NHP2, NIT2, NME1, NNMT, NOTCH2, NPM3, ORC5, PAK1IP1, PARP1, PBK, PCLAF, PHGDH, PIMREG, PLAAT3, PLK1, PLSCR4, PNP, POLE2,
POLR2I, PRC1, PRDX4, PRIM1, PROM1, PSAT1, PSMG1, PSPH, PTDSS1, PTP4A2, PTTG1, PXMP2, QDPR, RACGAP1, RBM3, RFK, RLIG1, RNASE4, RNASEH2A, RPIA, RPS5, RRP15, SDC2, SEH1L, SERPINA3,
SET, SHLD2, SLC39A8, SLC7A11, SNRPD1, SPAG5, SPC25, SRGN, SRM, SRSF3, STMN1, SUV39H1, TARS1, TFAM, TFF1, TMEM14A, TMEM97, TMPO, TNFAIP6, TOP2A, TPD52, TPX2, TRAPPC4, TTK, TUBB,
UAP1, UBE2C, UBE2S, UGCG, VRK1, WDR12, XPOT

Gene list: BRD-K85985071_E3380_MCF7_24.0_h_10.0_um
